Organism: Mus musculus
Source: Enrichr library Gene Perturbations from GEO
Set type: genes differentially expressed after knockdown, knockout, mutation or overexpression of the named gene
Resource: http://www.ncbi.nlm.nih.gov/geo/

Up-regulated or higher (324):
LOC630855 Cst3 Stmn3 Oaz1 Rpl38 Rps20 Ywhae Aldoc Vdac3 Atp5pd Snap47 Mrfap1 Naca Dstn Gpx4 Rpl32 Gm10335 Uba52 Pfn2 Uqcrb Rps8 Atp5pb Gm13430 Cox7a2 Rplp1
Eef1a2 Swi5 Fabp7 Rps24 H3f3b Rpl4 Ndufa13 Matr3 Serpine2 Atp6v0e2 Scg3 Ywhah Rps27rt Arhgdig Atp6v0d1 Atp6v1a Septin5 Morf4l1 Gm16374 Actb Cox6b1 Gm8225 LOC100503055 Bex3 Fez1
Calr Tspyl4 Nptn Uqcrfs1 Rps28 Rpl36al Rpl36a Rps26 Hspa8 Acat2 Rps7 Cd24a Rpl9 Rpl13a Tspan3 Slc3a2 Pgk1 Laptm4a Apoe Rps6-ps4 Cox4i1 Ppib Gabarap GM3601 Snx3 Tuba1a
Eef1b2 Coxfa4 Zbtb18 Gm6788 Snca Sdhb Rpl3 Basp1 Ctxn1 Uqcrc1 Enc1 Uqcrh Rpl6 Rpl39-ps1 Serinc1 Ubb-ps Rpl23 Rps29 Rps11 Stmn1 Atp5f1a Nme1 Psmb4 Fkbp1a Fnbp1l
H3f5 Higd2a Tcp1 Arpc2 Rps15 Eif5a Tma7 Cntn1 Rpl15 Stx7 Psmb7 Eef2 Rpl7a Olfm1 Cox5b Rps18-ps6 Actg1 Rps16-ps2 Rps23 Csde1 Wasf1 Rpl28 Hspd1 Itm2c Ppia
Psma2 Arpc3 Tecr LOC100503721 Aldoa Gm16409 Stmn4 Mif Rpl10a Atp5f1d Oaz1-ps Hsbp1 Eno1b Psmb6 Gm6402 Rpl26 Vcp Rpl19 Amph Ywhaz Atp5mc3 Eef1g Rpl41 Rpl17-ps10 Akr1a1
Gm10269 Ckb Dynll2 Gng3 Myl6 Ubc Rpl18 Ap2m1 Pgm2l1 Septin7 Uchl1 Atp5mf Uqcrc2 Dbi LOC100048552 Rpl24 Slc25a4 Mfge8 Nme2 Prnp LOC100044627 Ftl1 Stmn2 Gm2710 Ndufa1
Rps27a Morf4l2 Acot7 Mlf2 Rpl10 Aplp1 Gpi1 Ndufb5 Rplp2 Tbcb Tmsb4x Pebp1 Hmgn2-ps1 Gapdh Ndufa12 Rps2 Rps14 Dpysl2 Tubb5 Rpn1 Gm10268 Bex1 Tpi1 Gm4076 Ndfip1
Gm5526 Psap Dner Cox5a Cfl1 Rps5 BC094435 App Eef1a1 Rps15a Vdac2 Atp6v0c Rheb Vsnl1 Sh3bgrl3 Cox6c Ctnnb1 GM19558 Ube2e1 Tmsb10 Gm12191 Pabpc1 Chchd2 Rpl37a Ldha
Morf4l1-ps1 Tubb2b Rpl31-ps12 Arhgdia Hsp90aa1 Gpm6b Rpl13 Nckap1 Ywhab Ywhaq Cox6a1 Mpc1 Gm12508 Ly6h Rpl35a GM19420 Snx17 Iqschfp Chgb Atp5me Gm13363 Mt3 Rpl7 Bex2 Ndufc1
Sparcl1 Ptges3 Calm2 Gap43 Pgrmc1 Tsc22d1 Selenow Rpsa Tuba1b Rplp0 Cmip Gm9790 Eif4a1 Pkm Pgam1 Rtn1 Ndufv3 Ero1a Dynll1 Cct5 Bsg Tkt Ptma Rbbp7 Rps4x
Rpl23a Ndufa8 Tubb2a-ps2 Vdac1 Psma4 Rps3a1 Atp6ap2 Rps10 Cct6a Bnip3 Gpm6a Rps21 Sqle Gnb2 Eif4a2 Rps17 Snap25 Gm10709 Ddn Ppp2r1a Atp6ap1 Cpe Ndrg4 Nrep Tubb2a
Rpl8 Gm5805 Rtn3 Vti1b Rab3a Atp1b1 Rpl17-ps9 Eif3f Marcksl1 Rpl37rt Fth1 Aco2 Tubb3 Atp5pf Rpl18a Map1lc3a Tspan13 Rpl11 Crmp1 Cd81 Nnat Rpl35 Mdh2

Down-regulated or lower (276):
Carlr, Nbeal2, Sp2, Brinp1, Rai2, Idh3b, Aars1, Tinf2, Sv2b, Thap11, Defa5, Serping1, Krt1, Olfml2a, Tpsg1, Sumo2, Mex3c, Nr1h2, Tmem184b, Mrpl37, Pex11a, Ticam1, Aars2, Wrap53, Dcp2,
Hba-x, Wdr36, Aldh3a2, Srpk1, Gga2, Etv5, Efl1, Snrpd1, Cops8, Serpinf1, Cyp4a10, Rnaseh2c, Clu, Sdc1, Cdh1, Txk, Lim2, Bloc1s1, Ctbp1, Mapkapk3, Bhmt, Spg21, Kera, Lyz1, LOC100504120,
Ahcy, Otud1, Pvalb, Bach2, Tspyl5, Mael, Flcn, Rnase1, Gstt3, Hmgb1l, Slc30a7, Ccnd3, Ctif, Zc3h18, Mtmr12, Mcpt4, Maea, Mrpl24, Vcpkmt, Ift70b, Ap1b1, LOC664787, Commd4, Sh3pxd2b, Robo4,
Coro2b, Hey2, Xkr5, Wdhd1, Atcay, Rnf122, Reg3b, Capn2, Fah, Sh3bp1, Ube2a, Hspb9, Tent5c, Ndufa2, Pon1, Zfp750, Coq2, Slc44a2, Gm14226, Ndufb3, Nifk, Tekt4, Leng8, Dusp6, Matn2,
Amy2a4, Ulbp1, 2210016L21Rik, Ifi30, Ferry3, Cdsn, Cela3b, Vamp8, Rps6, Rgcc, Fkbp8, Ptp4a1, Ms4a1, Smarcal1, Ncapd2, Rangrf, Cmas, Mex3b, Cyp2e1, Polg2, Cyp4a14, Armcx2, Ccnd1, Cyp2d26, Fmc1,
St6galnac2, Cse1l, BC055324, Bambi-ps1, C1rb, Copg1, Fam149a, 1110038F14Rik, Blvrb, Ypel5, Entpd2, Rev1, S1pr3, Rab11fip5, Csprs, Tlcd1, Garin2, Mgat4b, Klk1, Tnfrsf18, Mgst1, Ctrb1, Cnot8, Spanxn4, Pex13,
4930552P12Rik, Popdc3, Mfap5, Nucb1, Chn2, Sft2d3, Cenpi, Myoz1, Inpp5a, Slc4a2, Eml3, Csk, Nmur2, Prelid3a, Abi3, Gpr61, Sec23b, Emg1, Oca2, Hdac7, Gamt, Zfp688, Zbed6, Jpt2, Ugt2b37,
Fmo1, Gpc1, Glmp, Lrrc74b, Ubqln3, Nfe2l1, Pheta1, Hdac1, Bzw2, Tnp1, Sh2d3c, Zfp217, Tmem14c, Nop2, Pls3, E2f2, Bgn, Ears2, Bbs5, Prss35, Pxdn, Sf3b4, 4930442G15Rik, Tuft1, Nsmce4a,
Dhx35, Rdm1, Atf4, Hps4, Tpst2, Hdac4, Ercc5, Pitpna, Npdc1, Sftpb, Cela1, Sema4a, Myl12a, Iffo1, Tdrg1, Sec13, Snrpd2, Galt, Mars1, Pdia4, Ntan1, Olfml1, Grhl1, Snx4, Gchfr,
Vps26a, Ang2, Oxct2a, Hey1, Mrpl46, Oaf, Prps1l3, Ccdc47, Col6a1, Git1, Tnfaip1, Defa-rs10, Ntsr1, Slc25a15, Lamp1, Sgtb, Fkbp10, Rhox13, Sav1, Rpl7l1, Slc9d1, Dppa5a, Faap24, Zfp74, Ddx42,
Fau, Sirt2, Dnajc7, Map7d1, Ier5, Oas1h, Lrif1, Itgb1bp1, Fabp5, Wdr38, Dad1, Gm1965, Acaa1a, Adat3, Allc, Tbc1d10c, Lrrc19, Tmem175, Kif2c, Smim7, Asb6, Rasa3, Hes1, Eno1, Ebp,
Zc3h12a

Set: Shank3 KD mouse GSE47150 sample 365
Study: GSE47150
